# GSE151412 2 V 3 SORAFENIB HUMAN

Organism: Homo sapiens
Source: Enrichr library RummaGEO DrugPerturbations 2025
Set type: genes differentially expressed after treatment with a drug or compound
Resource: https://rummageo.com/

Up-regulated or higher (1382):
WASL, S100A6, KDELR2, PLPBP, AGPS, SNRPB, TUBB2B, CLIP2, UCP2, VPS35, PJA2, FAM53C, HMGB2, FCHSD2, SMARCD3, TDRD7, COL12A1, SPOPL, AJUBA, HIGD1A, PRSS23, CEP250, MYO1B, DTD2, RNF38,
CYP4F12, SLCO2B1, SCGN, AKR1B10, RPS17, JUND, EML1, RPL18, CCND1, TP53INP2, CALU, EFR3A, CIZ1, LZTS3, UTS2R, ID2, FIGNL2, COL1A1, ADGRG6, USP46, CNOT6, IFFO2, RRS1, SCN9A, SMARCC1,
ZNF395, MT1G, SARDH, COPS5, ARFGEF1, CDC25B, RPL13A, SCFD1, NOP56, P3H1, MORC4, SLC38A1, RBM3, ADD1, ACSS2, NAPEPLD, ATP6V1B2, RRAGD, TCAF1, FABP1, IDH1, ALDH3A2, CCDC8, ARF3, PYGB,
CERCAM, PHPT1, SHROOM3, ST6GAL1, PCDH17, TMEM109, SH3D19, TP53I11, RPLP1, IKBIP, ITGA5, ATP5F1A, RARS1, IQCJ-SCHIP1, CADM1, UBE2Q2, H1-2, CPVL, SREBF1, DNAJC15, DSTN, PFKFB4, SLC16A1, MUC15, CA2,
COL26A1, RPS6KA3, PMEL, S1PR3, GAS2L3, PRPF19, FZD7, FHL2, LRCH1, SEC24C, ZDHHC5, IDH3A, SLC6A4, SYT7, ZNF844, TMEM258, SEC16A, PCDHB3, ACTA1, GJA1, TMEM230, PDHA1, RHOC, RRM2, EPHX2,
SARAF, PARP6, COL4A5, GAPDH, PDLIM7, PLG, DTX4, MTFR1, AP4S1, TRPC4AP, SEC23A, NUTF2, HM13, PHETA1, CD99, ACLY, ANXA3, HACD2, AHCY, PFKM, MRPL35, ATXN1L, MPPE1, YBX1, CD44,
CYB5B, STS, FURIN, ARHGAP9, HNRNPAB, MAPK8IP2, S100P, TOX4, IDI1, ACADSB, ALDH1L1, CPSF7, BRMS1L, TUBA1C, TBX2, CCDC86, ESYT1, PRELID1, DPYD, PPP2R2A, STMN3, DUSP5, GNB2, SGCB, VTN,
DYNLRB1, PCDHB11, IMPDH2, PFKFB3, MATN3, PRTG, HSD17B10, LRRC28, WDR72, TMBIM6, EIF3A, MASP1, GOLGA8A, DUSP9, GALNT5, GXYLT1, UBE2V1, METTL3, PGM1, SLC7A11, MT1E, TNFRSF21, TAOK2, DIS3, EYA4,
EPB41L5, MT2A, TCEAL9, TOMM5, APLP2, LOXL2, RIMBP2, RXRA, FGB, WIPF3, GNS, ACAD11, NLN, GANAB, RPL37, ADGRE5, FMN1, CLIC4, FAM151A, JAK1, TBC1D20, PPP1CB, PDIA5, TMEM131L, APOA1,
CCNG1, SEH1L, RACK1, AEBP1, FZD4, STEAP2, IFT27, SLC44A5, ANXA4, FLNB, AKR1B1, PSMG2, AFDN, RPS15, HSPB8, CCS, DGAT2, MYL12B, TMEM97, TMED9, HOOK3, RNF4, ELAPOR2, EGFLAM, MYLIP,
GABARAPL1, MX2, NES, PHLDB2, EIF2S2, MARS1, SNTB1, CENPT, GOLM1, GCNT4, VPS35L, CLPTM1, SH3RF2, INPP4A, UXT, AFG3L2, PDK3, METAP1, SYAP1, DBN1, PAWR, CCT7, NAA15, ZC3H13, CAMK2N1,
EFCAB14, MERTK, PLCE1, FOSL2, DTNA, VDAC3, HAMP, HTRA3, CRISPLD2, ATP2A2, RPN1, PHF8, PCOLCE, UBE2S, NRBP1, AP2M1, USP24, FN1, E2F1, HDAC6, KALRN, G2E3, WDR91, CKAP4, ZNF22,
ARSL, MELK, PKP2, CTSE, PCBP1, BLTP3B, ATP5MF, CD7, PPDPF, RAPGEF2, RPL36, ECPAS, RNF128, STX12, RNMT, RSL24D1, SPINK1, HEATR5A, TP53, PRDX3, ZNF423, P2RX4, UQCRB, ADAM9, FDFT1,
PRTFDC1, CASK, CRTAP, PCSK9, CLDN6, CCNI, NDRG4, P4HA1, RPL23A, PCDHB13, CNTNAP2, MAVS, FYN, PRLR, TMOD1, EMC10, RAI1, ECE1, RPL4, COL6A1, NSD1, HMGN2, PLCD1, FTSJ1, APPL1,
CTDSPL, PPP1CA, NDRG1, UQCC1, ANXA6, CCNC, CALM3, MYL12A, CMBL, DYSF, MDGA2, AFF2, PI4K2B, PTTG1, XRRA1, CLCN3, GCLM, PEG10, STC2, UCHL3, MRPL13, FABP5, KCNH7, MGLL, MZT1,
GSTA1, CEP78, CREB3L3, HOXC10, DMD, HCCS, RPL11, SLC20A2, QDPR, GINS4, PYGL, LAMB1, RPL37A, MT1X, STK35, ICMT, PNMA2, DAG1, C11orf24, EIF1AX, LDLR, ADGRV1, RHOD, SQLE, LYSMD3,
GLO1, TFR2, GNAZ, CPEB2, NACA, GATA6, RFPL4B, BHMT, FKBP1A, LIMCH1, PTGR1, PIR, SLC31A1, PRRC1, ECH1, DYNLL2, SUGP2, MAP3K20, PANK3, CPM, TMEM65, RIOX2, NDUFAF3, TBX3, CYP51A1,
AMPD2, GASK1A, NCOA2, ASMTL, SLC25A6, HEG1, ASAP3, ADA2, SIRPA, SUGT1, EPHA5, RPL8, RB1, EIF5, UBE4B, ROCK1, DZIP1, PTGES2, NOTCH2, PCDHGA2, STT3B, MMP15, HSPH1, ADI1, ATP7B,
LDHA, GULP1, CTXND1, SEPTIN11, CORO2A, FAM114A1, CLIP1, SND1, MYL9, RSU1, CALCOCO1, MAGEB2, RBM23, CAP1, TMA7, TMEM132A, PCK2, HCN4, CHN1, HNRNPA1, EPHX1, ZDHHC8, CLU, HIPK2, ABCG8,
SELENOP, RAB11FIP5, DHCR7, TPCN1, RPL28, HSD17B11, HECTD1, DGAT1, TSPAN18, KANK4, PGM2L1, CST3, ID1, KTN1, MKRN1, CDCA2, LRRC8C, HNRNPL, FLNC, YWHAE, MMP24, CENPN, DNAJC21, EDC4, PKP3,
P4HA2, TOP6BL, CLINT1, FTH1, PPP6R1, NDUFV2, YTHDF3, CD24, CALD1, GTSF1, PIGU, ABCA1, ARFGEF2, DHRS4, PCBP2, PDHX, VSIR, SF3B3, ARCN1, NPTN, DIAPH1, PGRMC1, POLR2A, USO1, SLCO4C1,
CKB, PSME4, DUSP4, GTPBP6, CAMK2D, COL11A1, TENM2, CPB2, LIN7A, RPL7, PGM3, CHST3, DDB1, ERGIC3, CCT2, DCAF4L2, SETD7, SC5D, USP32, HSBP1, REEP6, GGH, KIF23, CRB2, NPPB,
ACSM3, HMGCR, ARF6, BMP2, TMED5, SPAG5, CLASP2, UBE2J1, PICALM, RAB3B, PRKAA1, ALDH18A1, LIN28B, NRCAM, TMEM214, TMEM134, PATL1, DHCR24, WASHC4, SEZ6L2, TIMM10, SUV39H1, MBOAT4, RUNX1, KHDRBS3,
BEX2, UBE3C, CKAP2, PARM1, NQO1, HSDL2, NDUFV1, CA12, TUBB4B, CPNE3, BLMH, TMEM50A, DHRS7, KARS1, COL2A1, SYTL5, PHLPP2, IGSF3, STXBP1, TPI1, VCAM1, CDT1, ANGPTL3, MID1IP1, CPNE1,
CMIP, MAP1LC3B, A1CF, BEX4, TCAIM, SNX5, DIAPH3, NR6A1, AKR1C1, CD302, SAT2, DLC1, BRDT, TCF25, SORBS3, H2AC6, SMC1A, RPS2, DAPK3, MAP4, CEP192, DUSP12, SIPA1L3, ITCH, MLF2,
NF2, GLIPR1, CNN2, SPARC, ERGIC1, STBD1, PIM2, YME1L1, ENO1, COMMD6, TMX2, CDX2, TMEM160, GGT1, EBPL, PAPSS2, CHPT1, AKR1C2, UNC13B, BAZ2A, SIPA1L2, CD276, ARL4C, MOB1A, TXNRD1,
EIF1B, ISCA1, GLB1, CRIM1, GSTO1, GRIPAP1, KLB, PPP2CB, ACHE, AIDA, USP45, KIF2A, KDM5C, FXR2, NCAPG, YIF1A, PTP4A2, ALDOC, KLF12, JCAD, MKLN1, BNIP3, HHEX, P2RY2, HSPA5,
LEPROT, LTO1, WDR13, COL1A2, DYNC1H1, TM4SF1, SCAP, TRAM1, RPL31, TYMS, S100A11, RPL39, TMF1, H2BC12, ARIH2, PDLIM3, AK4, HMGB1, ANO6, RPS3, SLC26A6, NIPSNAP1, REPS1, ITGA6, RPL22,
SAPCD2, FAM3C, RPL18A, IL13RA1, EIF4EBP2, CCDC88A, ATL3, OAZ1, ATP6AP2, CITED2, SPTBN1, SLC3A2, GHITM, GRHPR, TAB3, MEGF9, ARMC1, CFH, PLTP, WDR45, ARHGAP42, DDX3X, LAP3, DPYSL3, PHF24,
PTPN2, ZNF93, SGK3, AMOTL2, FGF19, PAIP2B, RPL32, DOK4, UQCRC1, MINK1, LIFR, CDC42BPB, TNFRSF11B, SLC25A5, BCL2L1, EIF4A1, EIF4B, AGPAT4, SELENOH, RASL11A, PCM1, LMBR1, SMIM29, LGR4, VCL,
GALNT17, NAPG, PLCXD1, PDCD6IP, KDM6A, FBXW5, SDCBP, PTAR1, TRANK1, PHGDH, SCARB1, SLC12A4, HAVCR1, DNM1L, RPSA, MAPK1, CAPN5, MGAT5, AP1M2, SLC13A5, BTG2, ZDBF2, UBR3, ADGRD1, TSPYL4,
SEC31A, EXOC5, GSR, MVD, MTSS2, SFTPA2, GRK5, ACSL1, OSMR, OXCT1, HSP90AA1, KLF2, NOP9, MACIR, SPIRE1, CDK18, ROBO2, AKR1D1, PSMB6, HNRNPA3, RGN, UPF1, MCM8, TBC1D2B, EHD1,
ETV5, ASH2L, MAP1B, GYG2, SELENOO, TLE3, RIN2, CREB3L2, ADD3, DCUN1D4, SERBP1, TPM2, AFAP1L1, DNAJB9, PDLIM1, ANGPT1, LIPG, ID4, MICAL2, BAMBI, MSMO1, CNKSR3, GLDC, MCU, HABP4,
DYNC1LI1, TSPAN7, GNB4, IMPA2, KPNA3, TCF7L2, CSRP1, MED19, MARCKS, BIN1, SLC16A5, ZNHIT1, PTPRF, ITIH1, PITPNM1, MAN2A1, PRXL2A, CYP4F3, PQBP1, AMBP, IL32, HGD, SFXN5, CLSTN1, EGFL7,
PON2, RPS24, RPL17-C18orf32, NEU4, RAB31, SMC5, PBK, ARFGAP3, FBXW2, WDR45B, CDO1, CECR2, TUBA1A, TFE3, REXO2, PRDX4, NAP1L1, CANX, NOP53, LGALS3, GSTP1, TSR2, PGAM4, ABLIM1, ERI1,
FAM13A, OTUD5, ADAMTS12, NAMPT, RAB11FIP1, AGBL3, SPTAN1, RAB3IL1, KIF21B, NBPF1, RAB2A, DENND5B, TMEM176B, AGO1, PROC, GRB10, NPTXR, CTNNB1, COPG1, MAOB, CHKA, YES1, RPL7A, PTMS, INSIG1,
PALM2AKAP2, MRPS35, PLEKHB2, PRKAR2A, SLC25A3, DENND1A, PRAME, MOSPD2, ZWILCH, HSPA8, SMN2, RPL35, TMEM64, SMOX, STARD7, HSPA9, SACM1L, XBP1, EZR, TIMP1, RPL5, PRKCSH, MKI67, VCP, PTPN23,
SPSB1, FASN, PRPF8, TKT, MTTP, NRAS, ATP2B4, RNF24, RPL26, RPL15, SMTN, ALDH2, STRN3, FLRT3, TSC22D1, RPL6, GREB1L, ST3GAL2, HEBP1, ACTN4, FADS2, XPO7, RPS8, KIAA0232, IGSF1,
TWF1, PDE4D, CNN1, GSN, RBPMS, TANC1, CADPS, SURF4, SLC25A18, S100A10, PPIP5K2, SMAD7, NFE2L2, PABPC1, SNX9, FGA, SERPINC1, ARF4, ID3, THRB, AP1G1, MXRA8, CMTM6, PRDX1, NRG1,
VPS36, LRRFIP2, FAM162A, SLC44A2, RRBP1, LPAR3, PMPCA, TCOF1, GPX1, ANXA5, WFS1, SLC20A1, PLPPR1, ANTXR1, RPSA2, FEM1B, FST, DIMT1, GOLGA3, PDLIM5, IFT57, PCNX4, STK32C, MRPL51, ACY3,
HNRNPA0, GRK2, WASF3, MAN1A1, NSFL1C, C3orf70, TFCP2, RPS23, MAST2, PPA1, DCAF10, PYCR1, ADCY5, VSNL1, GFPT1, MT1F, PPP2R3A, PCDHB5, HPX, MYCN, CRYZ, SERPING1, RPL41, FBXO31, RPS9,
TMEM82, USP14, AP1B1, SLC1A1, COCH, FGFR4, TXN2, GAK, BHMT2, LMNA, MAPK1IP1L, KIF1C, NT5C2, FLNA, EML6, OXSR1, NR2F1, IGFBP2, GOLGA4, GPR180, ATP2B1, TGIF1, PHETA2, C5, CCDC69,
PHYH, JAG1, MYOF, CNN3, ATAD3B, SLC2A8, HIF1A, RPS28, GNG4, LRP2, TUBB8B, ADAM23, AHNAK, TSKU, DDC, SLC25A24, OAT, PITPNA, SKA1, PDE3A, OSBP, CDK16, CORO1C, EEF1A1, OPLAH,
SEC61A1, ARHGAP5, CAPN7, GALNT10, AIG1, NEO1, ABCA2, SEC24A, PPP3CA, LRRC3, EDF1, C1orf115, GAMT, PCYOX1, EXOSC3, SLC35D1, RAD23B, CDC42EP5, CTSF, RAPGEF1, LGSN, VILL, STOM, SEMA6B, USP9X,
SLC35A2, NRP2, BRAF, EIF4A2, SERPINA4, SPTLC3, SLC25A1, GRK6, TPT1, COX4I1, PRKD1, UBE2L6, DLAT, BCAT1, KDM2A, ZFPM1, ADGRA3, PLAAT3, CCT4, ANKRD52, MORF4L1, ACVR1C, LARP1, SAR1A, SMARCA5,
SERTAD2, LAPTM4B, NPRL2, PALLD, UNC5B, ALDH1A1, NANS, ERBB2, RHBDD3, DHX38, ANXA2, F12, SLC4A7, ANKRD1, CDH17, TMEM245, DCBLD1, BPNT2, MCCC2, COLEC12, RPL29, CX3CL1, ARSD, LARS2, TRIB3,
SLC41A2, IARS1, IL6ST, LDLRAD4, CENPI, PCDHB16, DGKK, WIPF1, MVK, SEC13, CALM1, CD9, RPL12, SHISA5, BNIP3L, ZMIZ1, SMCHD1, GSTM1, TUBB2A, PCSK1N, MT1M, ATP1A4, PLBD1, RFLNB, RDX,
ABHD5, FNDC3A, KIF5C, PDHB, MRFAP1, MORF4L2, TSPAN14, SLC16A9, RPAP3, SACS, AGXT2, RPL14, SFPQ, ENPP1, ZYX, LPAR1, CDC25A, KIFC3, RPL3, ARRDC3, GPX8, ZNF445, TGFBR3, PACSIN2, PLEKHG6,
SPRYD7, SDR42E1, PUDP, EMP2, MTUS1, PKDCC, SHMT2, SBF1, CTNNA1, RAB3C, TUBB3, ATF4, KLHDC2, MSRB3, LMF2, FBXL3, CMPK1, SLC29A2, CCDC25, TAGLN, HSPA2, CLDN1, RAB5B, KIAA1191, DNAJC13,
VAV2, MMAB, HUWE1, TMEM37, SPDL1, CSPP1, FGG, CDYL2, MAPK8, NFATC3, UBP1, C1D, SLC39A14, USH1C, RACGAP1, KRT18, TACC1, AARS1, SLC2A10, TBL1X, SH3KBP1, ELOVL4, DNAAF3, SRXN1, DDX49,
HMGCS1, SNAI1, LPIN1, CALR, PLCXD3, MAN1B1, SCAF11, SERPINF2, TIMP3, CDH23, ZNRF1, RPLP0, APH1B, CEP76, FZD9, REEP4, ATP5F1B, ISOC1, IGFBP4, LMO7, PELO, DRG2, WDR1, TRAM2, TPM4,
DBI, FKBP11, SLC25A21, NPM1, VCAN, EEF2, STARD4, SNCAIP, SLC2A1, TNFRSF12A, ARF1, SERPINE2, MATN2, RPL10A, ST3GAL1, PRDX2, PPP4R1, RORA, ALG11, SCYL2, SULF2, CHST9, MYL6, ZNF33A, GPCPD1,
SNTA1, RPS14, VLDLR, ZNF512, MYH9, SOAT2, CCSER2, KDELR1, SLIT2, PTBP3, EIF2AK3, FAF2, PABPC4, SLC6A9, COPE, MCM7, RPS20, HADHA, JADE3, SMAD6, TNFRSF19, RCAN3, VDAC1, TRIM24, TGFBI,
PARP14, LARP4, INPPL1, PLXNC1, NDUFB11, EIF3C, SLC7A5, CD164, AMIGO2, RPS3A, TWSG1, FERMT2, ENTPD4, GATM, FBLN5, ATP5MC3, ACAA1, GPAM, TMEM141, CLEC2L, LGI2, GNAS, TLN1, ANKRD11, MARVELD1,
CTNNAL1, VAPA, RHOA, RPS7, ZBTB5, SELENOI, RPS4X, DCTPP1, XRN2, NR2F6, TTL, YBX3, TMEM176A, ATP13A1, ITM2B, NUBPL, COPB2, PSMD7, RABAC1, NCKAP1, MAPK4, GBA3, SLC25A37, TIMM17B, TUBB6,
ITIH2, EPB41L1, POM121, UBA1, TCP1, NUP188, TENT5A

Down-regulated or lower (1145):
PLD5, EXT2, FBXL19, CXCL5, WDR18, HSD11B2, LRP12, C11orf58, EFNB2, POLR1A, GGCT, UBE2E3, COL18A1, TRIM26, SLC12A7, OBSL1, MAB21L4, CSTF2T, WNK1, DICER1, TMEM250, MAOA, NONO, MCM3AP, FLOT1,
OLFM2, WIPI2, UBE2E2, ERC2, N4BP2, ARHGAP26, EIF5AL1, CACYBP, PAH, FREM2, TOR1AIP1, SLC15A1, UTP3, TSPYL1, SETMAR, BRSK2, EML4, NFYA, FKBP9, ZFP41, TRIP12, ITGB4, DNAJC10, SLC39A7, XPO6,
CAVIN2, RPS13, VEGFB, DYRK1B, ZNF687, DSPP, TMEM106B, BACE1, ZNF135, MLLT6, NOVA1, SEMA3C, PFKFB2, TBX15, NFIB, PDGFA, RPS6KA6, TET3, ZBED6, PGCKA1, CUL4A, SH3RF3, HPN, GPER1, ZNF121,
RCAN2, UBC, SYNGR2, EPHA1, MARK2, UGT2B4, MOB1B, PLIN2, THBS1, SERPINI1, EIF2AK1, MYH14, TSPAN13, DIAPH2, XRCC5, AGXT, NDUFS2, KAT5, RO60, DENND2B, KIF13A, GPR137, FAM174C, NLGN2, MAP3K11,
ARHGEF10, PPT1, GJB1, ZIC1, E2F3, NUDT3, SCAF8, SSRP1, TM4SF4, MCF2L, POLD2, TMEM59L, SLC35F2, TLK2, SMPD1, AIF1L, FBXL17, TCTN2, OGDHL, SLC6A14, GSTT1, COIL, DENR, SPRING1, IRF2BP2,
PIGM, CDH12, PLIN3, CTNND2, LSR, RSBN1L, SEPTIN9, VMA21, WDR26, LBR, ITGB1, MTCH2, CRKL, PSMD13, KCNJ5, SON, C1GALT1, ZFHX4, IFI30, TOM1L1, CDC73, MICA, NUPR1, PRXL2B, TBC1D1,
FBLN1, SIRT5, KYAT3, SGK3, PEBP1, SUMF2, TNRC18, DBNDD2, SERINC2, TMEM33, GARS1, ANP32E, PLEKHG2, PPIL1, CHAF1B, PATZ1, CTSC, WWC3, RDH10, PSMC3, CPT1A, ZFAND3, INHBE, CLIC1, SSR1,
SRP14, SMG7, ZBTB38, MPC2, SBK1, NUP98, MTPN, THUMPD1, FLRT2, PRUNE1, BCL7A, CCND3, STK24, METTL9, CDKN2A, VWDE, VPS26C, MAMLD1, MREG, ZNF322, U2SURP, MSL1, MXD4, SLC27A2, CERS2,
AZGP1, PPP4C, SF3B2, ENO3, TOR3A, MAGED1, ARL6IP5, STX6, ACTMAP, PLEKHH2, ENPP2, EGFL7, CDC42SE1, CYFIP2, IFITM2, SMIM13, MDK, AK3, USP44, NFATC1, TOR4A, NUP160, TMC6, JUP, ZNF544,
TMEM178A, METTL13, DDX17, STK17A, SLC34A2, PLD3, CFI, S100A14, SNRPE, LSM5, PRNP, CCZ1B, BRIP1, MAPK13, STIM1, UBA6, RBBP4, LAD1, TTYH1, EEF1A2, ZFR, LMNB1, FBN2, LAMP1, HMGA1,
THEM6, PRKAR1B, TP53BP2, SKIC2, CXADR, ZNF703, ARL2, COBLL1, YKT6, CUTA, CDC42EP4, FARP1, FZD2, CYP7B1, NEDD9, RFX5, SLTM, PCNX2, ZNF853, KANK2, CHAMP1, DNMT1, H2AZ2, GHR, PPP1R14B,
SARS1, MYDGF, ANXA9, PGAP4, EXOC2, CRYBG1, PALM, HSD17B12, TLE5, SHC1, PPP1R3B, ZNF701, TRIM44, PSMD4, STAP2, DNAAF5, H1-10, TPM3, SEPTIN7, CACNA1H, CD83, CYFIP1, SCRN1, OSBPL1A, CTNND1,
RASL10B, TCF7L1, MRAS, SND1, SOAT1, NEDD4L, EGLN2, CDK11B, F7, ATP1B1, ELOVL2, EFTUD2, SPHK2, CEBPA, ZC4H2, FANCF, CTSZ, MCTP1, VPS52, AGTR1, PIEZO2, FOXO1, EPS8L2, ARV1, ADAMTS9,
CLN3, SLC18B1, SUMO1, PSIP1, RPS10, HNRNPC, GTF2I, PNN, SLC1A5, LAMC1, RNF157, EGR1, NT5E, SOBP, ACOD1, B3GNT5, HLA-A, LINGO1, QSER1, DCTN5, CDIN1, ALCAM, EXOC1, KLHL24, HNRNPM,
HOXA7, SNRPN, SACK1B, PCDHGB4, SMARCA4, RNF130, RNASEH2A, RING1, ZNF711, CRIP2, RNASE1, NT5DC2, CDK5RAP3, PPP2R5A, GLS2, RAN, ANGPTL8, SKIL, CCL15, ATG13, PARP4, RARRES2, SEPHS2, ZNF875, TRNP1,
GTPBP2, LRG1, CP, KBTBD4, POLR2B, SACK1H, APP, WBP1, AIFM2, LGALS3BP, BCL6, COA1, XXYLT1, CTSD, RXRB, AGPAT1, ESRRG, ATXN7L3, CCT5, CARHSP1, PRPS2, GSPT2, ABCF1, APOE, CDC42BPG,
POLRMT, COX19, ACBD6, SLC35C1, SGTA, SLC39A3, SLC29A4, SNX19, BTBD2, SUMF1, ATP13A3, UPF3A, TSG101, ASPM, RAB17, APOH, TNFRSF14, MDM2, CD59, TMED10, CARD16, ZNF747, FGL1, TMED4, FBN3,
MYEF2, SPECC1, PRRC2C, PAQR9, ACP2, SOX18, MED12, HAPSTR1, FAM20B, PDZK1, SEL1L, GALNT1, MAP4K4, MPZL3, DGKZ, EML3, ENDOV, CENPU, MBNL3, CIRBP, MCM7, HOMER2, FAM8A1, PPIA, RELL1,
TCF19, PCID2, GPR143, GABPA, GPX4, DBNL, ZNF12, CSNK2B, HSD3B7, H1-0, FAM117B, UCK2, HIRIP3, RTN3, TICAM1, PEG3, SNRPC, GRSF1, CHGA, UBE2K, TBL1XR1, ATP11C, FAT1, IRS2, VAV3,
HAL, PCDH7, ARHGEF2, SCML1, B3GALT6, APH1A, ADNP, DENND4B, P4HB, NUDT4, ELOA, CKAP5, IGF2R, TINAGL1, SAMD11, ZNF195, KDM5B, STIP1, KDM5A, NAP1L4, RCC2, RCN1, MTA1, RASGRF2, PRCC,
MEIOB, TRABD2A, FKBP10, TMEM14B, SEPTIN2, PDIA3, GLMP, RPRD2, MADD, GNB1, PCLAF, PARVB, SLC43A3, MTMR12, WNT9B, NLRX1, CCNB2, ZNF768, TOP2A, HSPA13, DSEL, CELF1, SKI, GALNT15, ADAM8,
SDF4, VPS41, CXCL12, FBF1, FJX1, PDS5A, FBN1, PEX19, CDCA7L, B4GALT6, FAM111B, CRB3, CTDSP1, ARPC2, SPPL3, PLIN4, FSCN1, IPO9, KCTD15, SLC16A2, SLC35E2B, PTPN12, B4GALNT4, KBTBD2, IER3,
C4BPA, PNPLA2, ZFTA, CELSR1, ASPH, KLF3, BANF1, CDKN1C, NMRAL1, CDK12, SPON2, NAPRT, RTKN, ERBB3, PSMA6, ANKS1A, LOC102724560, LDOC1, RIPK4, PBX1, ERO1A, PRMT3, GRN, HS6ST2, PRDM11,
IRF2BP1, CAMSAP3, ACSL4, CEP15, CXCL16, NBR1, LANCL1, AGPAT3, UBTF, IFIH1, NREP, IKBKE, TAF11, PIK3IP1, TP53INP1, UFC1, DDX56, ZIC5, CAPN2, IMPACT, PIDD1, GRTP1, ZNF316, PRRX1, LMBRD1,
TTYH3, AKAP12, OTUB1, CLPTM1L, TMEM139, GLYAT, SMAD5, CAPN1, CDK2AP1, PLEKHB1, ERICH5, KHSRP, SF3B1, POGLUT2, MEN1, NXN, RFX7, CHMP4C, PNRC1, NCBP2, HHAT, RMI2, TM7SF2, SLC30A9, DAXX,
SMIM32, ZNF764, GPRC5C, KIRREL1, TSTD1, VARS1, IGF2BP3, CHST12, TRIM41, PTPRS, HYPK, PLXNB2, LPGAT1, TPCN2, ARHGAP4, MAZ, MAGED4, APOB, TESMIN, ZKSCAN8, NCSTN, DSG2, SRCIN1, MYORG, RPL27A,
KIF14, RAB34, IFITM3, FAM171A2, POGK, PAICS, RRP7A, PDCD4, IGFBP3, LGALS1, PFN1, GTF2F1, CAPRIN1, ARHGAP1, RPLP2, CYB5R3, F11R, TPD52L1, ABCC1, ZNF354C, ATOH8, GJD3, ACD, LTB, ARPP19,
ACTN1, CCT3, NAXD, BCAM, PCDHB16, MRPS21, DENND1C, CDC42EP1, UGT2B7, MBTD1, ZNF549, TFAP2A, TMEM41B, DCAF12, SOD2, URGCP, PRKCSH, OCIAD1, ZNF512B, SRP72, SOX2, HNRNPA2B1, LYPD1, SSR2, LIAT1,
HNRNPF, SACK1G, MANEAL, BIVM, ODR4, TXNIP, ADAP1, SHPK, LYPD6, VWA1, ZNF793, SPG21, ZFP91, FOXA1, MBOAT1, CNTN3, P3H4, ZFPM1, DPY19L1, EHMT2, SPOCK2, EHD2, SLC39A10, PPL, TBC1D10B,
SMARCA2, PCNT, TNS2, BAG6, FASTKD4, SSU72, BZW2, MARK4, DPP4, ACTL6A, GUF1, LIMD2, PRKAR1A, PJA1, CTDSP2, PRKCA, USP42, ISYNA1, MELTF, GALNT3, BUB1B-PAK6, RALGPS2, RASEF, INF2, TSPYL2,
KLHL5, IGFBP7, NUP153, MAGED2, SLC19A1, RBBP6, PHF14, ATXN7L3B, ZNF219, CFAP97, IPO7, ICAM1, PRSS12, ZMYM3, DYNLT3, SORT1, PI4KB, GPC1, NR0B2, CTBP2, GPC6, SUN2, TIMP2, SSTR2, LTBP3,
MAN2B1, IGF1R, CHODL, REPIN1, ITPR3, BLVRA, MPZL2, SLC25A23, GART, FGFR2, DYRK1A, TOMM40L, MAP7, ZBTB12, OCA2, NID1, SPOP, EFEMP2, GLCCI1, RIC8A, FADD, MAL2, LPAR2, JAG2, LARGE1,
ARAP2, AP5Z1, PLEKHA7, FAM110C, RAB3D, ZNF532, ZNF667, ESRP1, GPANK1, NFIX, MRM2, LNX1, PDGFD, PIGS, ABAT, NAT10, DHX32, NR1D2, C14orf132, TIMM13, NUCKS1, FZD8, ZC3H11A, TUSC3, PIK3R2,
RELA, EIF3B, PKN1, PURB, PRR36, TRAP1, BMF, PLXDC2, NFE2L1, MAP9, TMSB4X, ZNF281, ORMDL3, IL4R, S100A9, PRKCZ, HPS3, TUBB4A, CRLF1, INTS3, OAZ2, KCNAB2, PALB2, SLC6A12, DCDC2,
CD2BP2, BCL9, RTN4RL2, KRT23, TPR, TGIF2, AMER1, RASSF9, TMCO1, LRPPRC, ZNF629, NUDCD3, TGOLN2, TMEM184A, LY6E, UXS1, PIP5K1A, BRD2, LEMD2, HIP1, SOX4, ESPN, COL9A3, NHERF2, HDGFL3,
RRM1, PGAP2, RHOG, FANCC, PPIC, EDIL3, TPMT, DSE, PAQR8, HOOK2, RHOBTB3, PBX2, ZMIZ2, NIPSNAP2, WDFY1, PPP6R3, CUX2, MTCH1, SUMO2, EIF3F, PRDM5, HSPB1, SNX18, TAF10, SPART,
GOLPH3, ZNF672, FOXK1, PHLDA2, TFEB, ADGRG1, SLC35B2, RANGAP1, APOOL, VPS51, GGA2, YWHAG, METAP2, MLXIPL, C1orf210, EHBP1L1, DKK1, LARGE2, QPRT, PRG2, ZSCAN18, GIPC1, LRIG1, MAP3K21, SH3BP1,
KISS1R, HRNR, UBD, LIME1, MYRF, EDEM3, GOLT1A, SRP9, AIMP2, LRP5, GBA1, NFIA, MEIS2, DHX9, SQOR, VPS72, DNAJB11, AVL9, TNS3, KDF1, RNF8, HID1, RAP1GAP, DDAH2, SULT1A1,
HMGN1, ECHDC3, CBX3, SH3BGRL, NTN1, BPTF, BSPRY, NRTN, NSUN7, MFAP2, RNF103-CHMP3, TIPE1, PSMA2, RPS15A, AP2A2, ICA1, EPCAM, CBX2, ELP5, CNBP, H3-3B, ORAI3, ENTREP3, IFNGR2, NRIP1,
PELI1, TFDP1, CTSA, SPINT1, RRAGA, KANSL1, SHB, PRP4K, TOP2B, SEL1L3, IFNAR1, MSN, OCLN, ATIC, UGT2A3, MLLT1, POGZ, EREG, SFT2D2, GMPS, MPZ, DCTN1, PTK7, PPFIA1, RASSF7,
NGEF, IPO5, HLA-C, VIL1, ESRRA, COMMD9, TMEM14C, DROSHA, HLCS, GMDS, TOMM20, SART1, CTNNBIP1, PCNX3, ENSA, SETDB1, ASPNAT, CPPED1, FOXN3, PRMT6, ANKRD17, METTL24, ST14, PRDX5, TOR1AIP2,
ATXN10, CARMIL1, FAM20C, MAGT1, APBA2, GATD3, GOLPH3L, ABR, CGNL1, LYPD6B, LGR5, ZNF664, COMT, ACADVL, AGMAT, LCMT2, GPC4, ACSL3, ZMYND8, ALKBH3, CHST14, PNPO, ETV1, CENPF, AGMO,
C1orf116, GUSB, SERPINB6, ATP9A, UBAC2, ZNF146, CLTC, SMIM44, PMS2, PRELID3B, TMEM45B, GNA12, CBX1, TMEM98, AMDHD1, SUN1, CDK6, EVA1A, ANKH, DNASE2, NSMCE3, MARVELD3, GNAI1, TGFB1, CCT8,
PTPMT1, MPP3, F5, PGAM2, ITPRID2, SKAP2, AHR, RAP2B, TMEM248, RTL6, FAM89A, LMNB2, MCM5, FGF12, CLDN11, FRRS1L, TM9SF2, GET4, BRWD3, CCNJL, PRSS16, CELSR2, IGF2, NRXN3, BAZ1A,
PLK1, MYC, SPHK1, ZDHHC4, ARHGEF16, VEPH1, MYO10, SPIN4, CRACR2B, FKBP8, PIGC, DEK, TPBG, GCNT2, RBM4, KCTD20, NUP210, CCDC88C, PDGFRA, TM7SF3, DOP1B, GPR160, PSMB4, BGN, ALPK3,
UBE2R2, HS3ST3B1, PPIB, PROX1, SRSF3, OGDH, CDK13, MAGED4B, DEAF1, GPC5, ABL2, BCL11A, RNF144B, SCARF2, CTTN, MYO5C, DPEP3, COXFA4, PKIB, UBALD2

Study: GSE151412
